Gene set: trichostatin A-7453
Species: Homo sapiens
Database: Harmonizome dataset CMAP Signatures of Differentially Expressed Genes for Small Molecules
Set type: small molecule perturbation
Association: gene-small molecule associations by differential expression of gene following small molecule perturbation
Measurement: gene expression by microarray

Increased expression (99):
DNAJC6 GLRX TUFT1 ELOVL4 CXADR ZDHHC11 SLC26A2 IRF6 GTF2B SH3GL3 LIMA1 RAB40B EFNB3 PPARD ZBTB48 SLC17A7 MAPRE2 ZBTB18 DUSP10 WDR19 PRPH GSDMB CORO1A DLX2 RGL1
LYST RAB3A FKBP1B EHBP1L1 PAIP2B NPC1 ZCCHC24 DPYSL4 SYT11 ACSF2 FYN ACSBG1 SELENOP ZNF204P ARMCX2 MARK4 RUNDC3B RPS6KA2 NME7 RGS2 ADM BAIAP2 ST3GAL5 PCDH9 GCHFR
SERPINB9 KIAA0513 NME5 FADS3 EPOR WIPI1 CLGN ZNF10 HEY1 INPP5B HSD17B11 NEK1 DHRS2 GLDC CRISPLD2 CDKN2D SERPINI1 EFNA3 CAVIN1 JAG1 STON1 RPS6KA5 SERPINB5 SAT1 PBXIP1
CCDC28A CSRP2 STXBP1 NUP62CL NXN GEM DNAJC12 AKAP12 CXCR4 SNAI2 MVP FSCN1 KLHL24 AHNAK2 ALDOC RTN2 KIF5C GRK5 CYP46A1 CYB5R1 SLC30A3 TRIM2 ARL4C DNAJB4

Decreased expression (100):
- ACKR3 (atypical chemokine receptor 3)
- ADNP (activity dependent neuroprotector homeobox)
- AEN (apoptosis enhancing nuclease)
- AKAP8 (A-kinase anchoring protein 8)
- AP4M1 (adaptor related protein complex 4 subunit mu 1)
- ARHGEF16 (Rho guanine nucleotide exchange factor 16)
- BCAR3 (BCAR3 adaptor protein, NSP family member)
- BRINP3 (BMP/retinoic acid inducible neural specific 3)
- CALHM2 (calcium homeostasis modulator family member 2)
- CAPN15 (calpain 15)
- CASD1 (CAS1 domain sialic acid O acetyltransferase 1)
- CBFA2T3 (CBFA2/RUNX1 partner transcriptional co-repressor 3)
- CCND1 (cyclin D1)
- CDC50B (cell division cycle 50 P4-ATPase accessory subunit B)
- COIL (coilin)
- CTCF (CCCTC-binding factor)
- CTDSP1 (CTD small phosphatase 1)
- CXCL12 (C-X-C motif chemokine ligand 12)
- CYP20A1 (cytochrome P450 family 20 subfamily A member 1)
- CYREN (cell cycle regulator of NHEJ)
- DKK1 (dickkopf Wnt signaling pathway inhibitor 1)
- EGR3 (early growth response 3)
- ERN2 (endoplasmic reticulum to nucleus signaling 2)
- FAIM (Fas apoptotic inhibitory molecule)
- FJX1 (four-jointed box kinase 1)
- FOXA1 (forkhead box A1)
- FOXD1 (forkhead box D1)
- GABPB1 (GA binding protein transcription factor subunit beta 1)
- GATA3 (GATA binding protein 3)
- GMEB2 (glucocorticoid modulatory element binding protein 2)
- GNA13 (G protein subunit alpha 13)
- GRWD1 (glutamate rich WD repeat containing 1)
- GTF2I (general transcription factor IIi)
- GTF2IRD1 (GTF2I repeat domain containing 1)
- HIVEP1 (HIVEP zinc finger 1)
- INHBB (inhibin subunit beta B)
- IRS1 (insulin receptor substrate 1)
- IRX5 (iroquois homeobox 5)
- KAT5 (lysine acetyltransferase 5)
- KAT6B (lysine acetyltransferase 6B)
- KEAP1 (kelch like ECH associated protein 1)
- KMT5A (lysine methyltransferase 5A)
- KMT5B (lysine methyltransferase 5B)
- LMNB1 (lamin B1)
- LRFN4 (leucine rich repeat and fibronectin type III domain containing 4)
- LUC7L2 (LUC7 like 2, pre-mRNA splicing factor)
- MCM9 (minichromosome maintenance 9 homologous recombination repair factor)
- MEPCE (methylphosphate capping enzyme)
- MPPED2 (metallophosphoesterase domain containing 2)
- MSL1 (MSL complex subunit 1)
- MTARC1 (mitochondrial amidoxime reducing component 1)
- MYD88 (MYD88 innate immune signal transduction adaptor)
- NFIC (nuclear factor I C)
- NFKB1 (nuclear factor kappa B subunit 1)
- NME6 (NME/NM23 nucleoside diphosphate kinase 6)
- NR2F2 (nuclear receptor subfamily 2 group F member 2)
- NRIP1 (nuclear receptor interacting protein 1)
- NSD1 (nuclear receptor binding SET domain protein 1)
- NUAK1 (NUAK family kinase 1)
- PCBP1 (poly(rC) binding protein 1)
- PHF11 (PHD finger protein 11)
- PHLDA3 (pleckstrin homology like domain family A member 3)
- PLK1 (polo like kinase 1)
- POGK (pogo transposable element derived with KRAB domain)
- PPP4R3B (protein phosphatase 4 regulatory subunit 3B)
- PRNP (prion protein (Kanno blood group))
- PTPN9 (protein tyrosine phosphatase non-receptor type 9)
- RASGRP1 (RAS guanyl releasing protein 1)
- RBM4B (RNA binding motif protein 4B)
- RIPPLY3 (ripply transcriptional repressor 3)
- RRS1 (regulator of ribosome synthesis 1)
- SCAF8 (SR-related CTD associated factor 8)
- SETD1B (SET domain containing 1B, histone lysine methyltransferase)
- SIDT1 (SID1 transmembrane family member 1)
- SLC37A1 (solute carrier family 37 member 1)
- SLC6A14 (solute carrier family 6 member 14)
- SLTM (SAFB like transcription modulator)
- SMG9 (SMG9 nonsense mediated mRNA decay factor)
- SPHK1 (sphingosine kinase 1)
- SREK1 (splicing regulatory glutamic acid and lysine rich protein 1)
- SRSF4 (serine and arginine rich splicing factor 4)
- STC2 (stanniocalcin 2)
- THEM6 (thioesterase superfamily member 6)
- TMED1 (transmembrane p24 trafficking protein 1)
- TMEM268 (transmembrane protein 268)
- TOE1 (target of EGR1, exonuclease)
- TRIB3 (tribbles pseudokinase 3)
- TRIM16 (tripartite motif containing 16)
- TRIM8 (tripartite motif containing 8)
- TRPS1 (transcriptional repressor GATA binding 1)
- TSKU (tsukushi, small leucine rich proteoglycan)
- TSSC4 (tumor suppressing subtransferable candidate 4)
- UBTF (upstream binding transcription factor)
- USE1 (unconventional SNARE in the ER 1)
- USP5 (ubiquitin specific peptidase 5)
- XBP1 (X-box binding protein 1)
- ZC3H4 (zinc finger CCCH-type containing 4)
- ZHX2 (zinc fingers and homeoboxes 2)
- ZIC1 (Zic family zinc finger 1)
- ZNF692 (zinc finger protein 692)
